Gene set: BRD-K16533489_-666_VCAP_24.0_h_10.0_um
Species: Homo sapiens
Database: Harmonizome dataset LINCS L1000 CMAP Signatures of Differentially Expressed Genes for Small Molecules
Set type: small molecule perturbation
Association: gene-small molecule associations by differential expression of gene following small molecule perturbation
Measurement: gene expression by L1000 assay

Increased expression (64):
- NEBL (nebulette)
- FOSL2 (FOS like 2, AP-1 transcription factor subunit)
- ARPP19 (cAMP regulated phosphoprotein 19)
- TMPRSS3 (transmembrane serine protease 3)
- PLPP3 (phospholipid phosphatase 3)
- VEGFA (vascular endothelial growth factor A)
- RGS2 (regulator of G protein signaling 2)
- HSPA6 (heat shock protein family A (Hsp70) member 6)
- EIF5 (eukaryotic translation initiation factor 5)
- SLC7A11 (solute carrier family 7 member 11)
- KIAA0753 (KIAA0753)
- GADD45A (growth arrest and DNA damage inducible alpha)
- DDIT4 (DNA damage inducible transcript 4)
- STC2 (stanniocalcin 2)
- IFI27 (interferon alpha inducible protein 27)
- GREM1 (gremlin 1, DAN family BMP antagonist)
- JMJD6 (jumonji domain containing 6, arginine demethylase and lysine hydroxylase)
- IL7R (interleukin 7 receptor)
- HERPUD1 (homocysteine inducible ER protein with ubiquitin like domain 1)
- MAFF (MAF bZIP transcription factor F)
- SLC16A1 (solute carrier family 16 member 1)
- JUN (Jun proto-oncogene, AP-1 transcription factor subunit)
- RELB (RELB proto-oncogene, NF-kB subunit)
- ADM (adrenomedullin)
- NFIL3 (nuclear factor, interleukin 3 regulated)
- EGR1 (early growth response 1)
- PALLD (palladin, cytoskeletal associated protein)
- HSPH1 (heat shock protein family H (Hsp110) member 1)
- DNAJB1 (DnaJ heat shock protein family (Hsp40) member B1)
- DNAJB4 (DnaJ heat shock protein family (Hsp40) member B4)
- SLC38A1 (solute carrier family 38 member 1)
- DDIT3 (DNA damage inducible transcript 3)
- CDKN1A (cyclin dependent kinase inhibitor 1A)
- DNAJB9 (DnaJ heat shock protein family (Hsp40) member B9)
- IGFBP3 (insulin like growth factor binding protein 3)
- NR3C1 (nuclear receptor subfamily 3 group C member 1)
- TNFAIP2 (TNF alpha induced protein 2)
- SLC2A3 (solute carrier family 2 member 3)
- BAG3 (BAG cochaperone 3)
- PCK1 (phosphoenolpyruvate carboxykinase 1)
- MEIS2 (Meis homeobox 2)
- VCAM1 (vascular cell adhesion molecule 1)
- ACOT9 (acyl-CoA thioesterase 9)
- SCG5 (secretogranin V)
- EFEMP1 (EGF-like fibulin extracellular matrix protein 1)
- MMP1 (matrix metallopeptidase 1)
- AKAP8L (A-kinase anchoring protein 8 like)
- IFRD1 (interferon related developmental regulator 1)
- HMOX1 (heme oxygenase 1)
- SULF1 (sulfatase 1)
- CRYAB (crystallin alpha B)
- CXCL13 (C-X-C motif chemokine ligand 13)
- ATF3 (activating transcription factor 3)
- MKNK1 (MAPK interacting serine/threonine kinase 1)
- PPP1R15A (protein phosphatase 1 regulatory subunit 15A)
- KCTD12 (potassium channel tetramerization domain containing 12)
- CXCL8 (C-X-C motif chemokine ligand 8)
- MCL1 (MCL1 apoptosis regulator, BCL2 family member)
- TFF1 (trefoil factor 1)
- 1060P11.3
- SOX9 (SRY-box transcription factor 9)
- HSPB1 (heat shock protein family B (small) member 1)
- SPOCK1 (SPARC (osteonectin), cwcv and kazal like domains proteoglycan 1)
- CCL2 (C-C motif chemokine ligand 2)

Decreased expression (16):
- ASRGL1 (asparaginase and isoaspartyl peptidase 1)
- ASAH1 (N-acylsphingosine amidohydrolase 1)
- ALDH1A1 (aldehyde dehydrogenase 1 family member A1)
- TCFL5 (transcription factor like 5)
- CDH1 (cadherin 1)
- VCAN (versican)
- LAPTM4B (lysosomal protein transmembrane 4 beta)
- ITM2A (integral membrane protein 2A)
- YTHDF1 (YTH N6-methyladenosine RNA binding protein F1)
- TXNIP (thioredoxin interacting protein)
- EPCAM (epithelial cell adhesion molecule)
- CPVL (carboxypeptidase vitellogenic like)
- TM4SF1 (transmembrane 4 L six family member 1)
- MGP (matrix Gla protein)
- ITGA6 (integrin subunit alpha 6)
- LYPLA1 (lysophospholipase 1)
